Gene list: RAC3
Species: Homo sapiens
Database: Harmonizome dataset LINCS L1000 CMAP CRISPR Knockout Consensus Signatures
Description: ras-related C3 botulinum toxin substrate 3 (rho family, small GTP binding protein Rac3). The protein encoded by this gene is a GTPase which belongs to the RAS superfamily of small GTP-binding proteins. Members of this superfamily appear to regulate a diverse array of cellular events, including the control of cell growth, cytoskeletal reorganization, and the activation of protein kinases. [provided by RefSeq, Jul 2008] (NCBI Entrez Gene Database, 5881)
Link: https://ncbi.nlm.nih.gov/gene/5881
Set type: gene perturbation
Association: gene-gene associations by differential expression of gene A following perturbation of gene B
Measurement: gene expression by L1000 assay

Increased expression (250):
SLC39A8, CSTA, SRGN, LXN, CSGALNACT1, AXL, AGR2, ALCAM, NAT1, COL11A1, ANOS1, PPP3CA, KCNJ15, LYZ, EAPP, DNAJC12, MNAT1, ZBTB18, TFPI, CEP15, CD302, AMIGO2, RGS10, PPP1R3C, PRKACB,
CASP10, CETN2, TMEM14B, ECM2, SPARC, GREM1, VCAM1, COL10A1, PLN, DAPK1, CHMP6, LMCD1, SLC22A4, SORD, CXCL12, CPVL, SLC44A4, BIRC3, EVI2A, NVL, SLC15A2, KIF2C, SERPINE2, GPRC5A, HBB,
CLU, KRT7, KYNU, SELL, BANK1, LY86, TXNDC9, MNDA, LMO2, CHST15, PMP22, CD86, DPYSL2, AQP1, IL15, LIMCH1, VIM, NRGN, METRN, PIR, GALC, TLR4, ASPN, PTK2, JCHAIN,
ARNT2, GTF2H5, SORL1, PAK1, GATA2, KLRB1, WFDC1, NAAA, CRIP1, BICC1, RBM3, CHST1, TDP1, NFE2L2, IL13RA1, THBS1, ENPP1, DNAJB4, CCR2, GIMAP6, RNASE6, EPCAM, NELL2, RPP40, CCN2,
SLC27A2, GNG11, STEAP1, MLF1, IL7R, VCAN, PDGFRL, CLEC4A, CCR7, LST1, ECI2, GNG10, RPA2, GZMK, PDE4B, NNMT, FCER1A, ASF1A, RMND1, RARRES1, RLIG1, ARL3, GSTM3, KCTD12, ADGRG6,
SLC25A15, SET, NPL, ERI2, TBC1D9, DSE, DRC9, S100P, MSMO1, SDC1, GCH1, SHCBP1, GCA, CD93, PLEKHF2, PIP, SCUBE2, COPS4, UBR7, NEBL, SMARCA2, SLC25A37, NEK4, CDCA4, TRMT1L,
DLGAP5, TBXA2R, FSCN1, SPINT2, XK, CD48, GPR65, LDOC1, SPARCL1, ABHD10, ACTA2, EIF2S1, PBX1, CXCL9, TKTL1, SNHG32, CHSY1, GIMAP4, C1orf115, SLC2A4RG, REXO5, B4GALT4, THBS2, NPY1R, ARPP19,
MSMB, TCTN1, SFRP4, MYO5C, SKIC8, DYNLT1, LZTFL1, PRUNE1, AHSP, MTARC2, DEGS1, AQP4, PAPSS2, CYP1B1, SPART, GUCY2C, NQO1, TBC1D4, NDNF, CEL, CALCRL, CCNE2, PTGES, PLXNC1, NID2,
ACAT2, TLR2, SLC22A5, TSPAN4, NSL1, FOXA1, VANGL1, MS4A6A, MAFB, MORC4, ICAM2, LPAR1, ADRA2A, NTRK2, PSPH, B3GNT1, SOAT1, SRPX, ZNF267, TCEAL1, KCNJ16, DMBT1, PDE4D, NSDHL, DCUN1D1,
HTRA1, CDH11, CCL5, NANS, CLGN, LDLRAP1, ZNF189, UPK1B, THBD, IGFBP4, CALML5, GPC1, RNFT2, CBR3, LHFPL6, GSTO1, HLA-DQB2, FRAT2, EVL, COMP, SLC38A6, FCN1, SIRT5, AFF1, GJA1

Decreased expression (250):
CHP1, GNAS, CRABP2, MGLL, SELENOP, SPINK1, LGALS3BP, ATF3, ANKRD11, KRT14, SIRT3, RHOBTB3, ZNF589, ASS1, CDA, SLC7A1, SERPINB2, TUBA4A, PFKFB3, NEFM, KLF6, BST2, CEACAM1, NEAT1, PTN,
ZIC1, BEX1, CHI3L1, FGG, EGR2, ALB, MX1, APOB, DYNC1LI2, BRD4, TOX, PELI1, NDRG1, PDZD2, NES, SPRR3, CHD7, PCP4, TUBB2B, KLK10, APOA1, A2M, PGBD5, H1-0, AOC1,
DLK1, PEG10, FGF9, BTG1, AZGP1, PUF60, IFRD1, PAM, JUNB, LY6E, ISG15, AREG, SPRR1B, SPON2, SFN, AKR1C2, MMP2, KRT23, KLK11, MCM2, ECM1, CNTN1, FGA, RGCC, EGR1,
FRS2, SPRY2, EPS8L2, CDO1, PI3, MARCHF6, CTSZ, RTN2, GABRP, HOXB2, PKP1, IFI27, KLK5, PHLDA1, PCK1, IGF2R, JMJD6, GPC3, PCNA, FGB, AKR1B10, PXDN, NRCAM, SLIT2, CD81,
TMPRSS11E, DNAJB2, REC8, TECR, DNAJC2, PPP1R15A, POLR2D, ACADVL, IGFBP5, SETBP1, GSN, G0S2, NCOA2, EMP1, KIF5B, GABRE, MINDY1, TUBB3, KRAS, DSG3, TMEM176A, ADGRL2, LYN, SOX10, MINK1,
TRIB3, CXCL8, TUBB2A, GADD45A, MAN2A1, H2BC12, AGAP1, SLC2A3, ATF4, ORM1, ST14, CTSG, LCP1, USP47, CAPRIN2, MT1X, GSE1, BMP2, KRT6A, TPBG, KRT5, SPRR1A, SMURF1, VPS4B, CBS,
FXYD6, CHGB, CLTB, NIT1, SNAP25, F3, RBPJ, DCHS1, BRD2, LMNA, ABCB1, VSNL1, SCD5, ATP1B3, SLC7A5, RBM34, GOLGA8A, FGFBP1, CA11, SLC75A1, HBEGF, EPS8L1, SOX11, NR4A2, WBP11,
TSPO, STMN2, ANGPTL4, CDK5RAP3, SIK1, LGALS4, SLC67A1, MNT, TIMM22, RIMS3, DSP, NARS1, APOA2, SH3BGRL3, MAFF, STC2, SYT11, PGGHG, RNF128, HSD17B2, EIF5B, AMOTL2, NPTX1, TMEM176B, ARGLU1,
EGR3, GTPBP2, MCL1, REXO2, AP3D1, HMOX1, CXCR4, ACAA2, EHHADH, MIR22HG, SNTB1, GGH, YME1L1, TRIO, ANXA11, ZNF395, CTSD, KRT6B, BTBD3, LGALS8, KIF13B, SMAD7, TENT4A, CCL20, CAPN6,
HNRNPA0, AKAP8, PMM2, CES1, ABCC10, TTR, GBP2, SERPINB1, LRRFIP1, PSMD2, KLF7, ARG2, SERPINB5, MYC, ITGAM, PEG3, CTSB, PCGF3, SFRP1, STUB1, SLC12A7, CHD4, ACTN4, SMARCC2, GSTT1
